Organism: Homo sapiens
Source: Enrichr library LINCS L1000 Chem Pert
Set type: genes differentially expressed after treatment with a drug or compound
Resource: https://clue.io/

Up-regulated or higher (100):
- A2M (alpha-2-macroglobulin)
- AAMDC (adipogenesis associated Mth938 domain containing)
- ABHD4 (abhydrolase domain containing 4, N-acyl phospholipase B)
- ADGRG1 (adhesion G protein-coupled receptor G1)
- ALDH5A1 (aldehyde dehydrogenase 5 family member A1)
- ALDOC (aldolase, fructose-bisphosphate C)
- ALOX5 (arachidonate 5-lipoxygenase)
- ASPN (asporin)
- ASS1 (argininosuccinate synthase 1)
- AZGP1 (alpha-2-glycoprotein 1, zinc-binding)
- BCAM (basal cell adhesion molecule (Lutheran blood group))
- BHLHE41 (basic helix-loop-helix family member e41)
- C1orf54 (chromosome 1 open reading frame 54)
- C3 (complement C3)
- CCL20 (C-C motif chemokine ligand 20)
- CD55 (CD55 molecule (Cromer blood group))
- CDIPT (CDP-diacylglycerol--inositol 3-phosphatidyltransferase)
- CETN2 (centrin 2)
- CFI (complement factor I)
- CLIC5 (CLIC family member 5)
- COL4A5 (collagen type IV alpha 5 chain)
- CSTA (cystatin A)
- CTSF (cathepsin F)
- CXCL5 (C-X-C motif chemokine ligand 5)
- DEPTOR (DEP domain containing MTOR interacting protein)
- DHCR24 (24-dehydrocholesterol reductase)
- DHCR7 (7-dehydrocholesterol reductase)
- EFNA1 (ephrin A1)
- EPHX1 (epoxide hydrolase 1)
- ERBB4 (erb-b2 receptor tyrosine kinase 4)
- FAM117A (family with sequence similarity 117 member A)
- FBN2 (fibrillin 2)
- FCGBP (Fc gamma binding protein)
- FDFT1 (farnesyl-diphosphate farnesyltransferase 1)
- FDPS (farnesyl diphosphate synthase)
- FILIP1L (filamin A interacting protein 1 like)
- GOLGA8A (golgin A8 family member A)
- GOLGA8B (golgin A8 family member B)
- GPNMB (glycoprotein nmb)
- H2AC6 (H2A clustered histone 6)
- H2BC5 (H2B clustered histone 5)
- HMGCR (3-hydroxy-3-methylglutaryl-CoA reductase)
- HMGCS1 (3-hydroxy-3-methylglutaryl-CoA synthase 1)
- IDI1 (isopentenyl-diphosphate delta isomerase 1)
- IFI27 (interferon alpha inducible protein 27)
- IGHM (immunoglobulin heavy constant mu)
- IL1B (interleukin 1 beta)
- ITGAV (integrin subunit alpha V)
- LAMP3 (lysosome associated membrane protein 3)
- LDLR (low density lipoprotein receptor)
- LIMK2 (LIM domain kinase 2)
- LOC100272216
- LYN (LYN proto-oncogene, Src family tyrosine kinase)
- MAGED1 (MAGE family member D1)
- MSMO1 (methylsterol monooxygenase 1)
- MXI1 (MAX interactor 1, dimerization protein)
- MXRA5 (matrix remodeling associated 5)
- NEU1 (neuraminidase 1)
- NIPSNAP1 (nipsnap homolog 1)
- NQO1 (NAD(P)H quinone dehydrogenase 1)
- NSDHL (NAD(P) dependent 3-beta-hydroxysteroid dehydrogenase NSDHL)
- NUPR1 (nuclear protein 1, transcriptional regulator)
- OPTN (optineurin)
- OSR2 (odd-skipped related transciption factor 2)
- PALLD (palladin, cytoskeletal associated protein)
- PBXIP1 (PBX homeobox interacting protein 1)
- PDGFRL (platelet derived growth factor receptor like)
- PELI2 (pellino E3 ubiquitin protein ligase family member 2)
- PIK3IP1 (phosphoinositide-3-kinase interacting protein 1)
- PTGS1 (prostaglandin-endoperoxide synthase 1)
- QPCT (glutaminyl-peptide cyclotransferase)
- RAB33A (RAB33A, member RAS oncogene family)
- RARRES2 (retinoic acid receptor responder 2)
- RGCC (regulator of cell cycle)
- ROBO1 (roundabout guidance receptor 1)
- SALL2 (spalt like transcription factor 2)
- SAT1 (spermidine/spermine N1-acetyltransferase 1)
- SCD (stearoyl-CoA desaturase)
- SDCBP (syndecan binding protein)
- SELENBP1 (selenium binding protein 1)
- SERPINF1 (serpin family F member 1)
- SFRP4 (secreted frizzled related protein 4)
- SLC12A2 (solute carrier family 12 member 2)
- SLC67A1 (solute carrier family 67 member 1)
- SLC7A8 (solute carrier family 7 member 8)
- SLPI (secretory leukocyte peptidase inhibitor)
- SOX4 (SRY-box transcription factor 4)
- SPOCK2 (SPARC (osteonectin), cwcv and kazal like domains proteoglycan 2)
- SQLE (squalene epoxidase)
- SSPN (sarcospan)
- SSR4 (signal sequence receptor subunit 4)
- SULF1 (sulfatase 1)
- SUSD4 (sushi domain containing 4)
- TM7SF2 (transmembrane 7 superfamily member 2)
- TNS1 (tensin 1)
- TPP1 (tripeptidyl peptidase 1)
- TSC22D3 (TSC22 domain family member 3)
- TUBA1A (tubulin alpha 1a)
- WIPI1 (WD repeat domain, phosphoinositide interacting 1)
- XIST (X inactive specific transcript)

Down-regulated or lower (71):
- SNRPE (small nuclear ribonucleoprotein polypeptide E)
- ITGA6 (integrin subunit alpha 6)
- SERTAD2 (SERTA domain containing 2)
- SERPINE1 (serpin family E member 1)
- RCAN1 (regulator of calcineurin 1)
- HMGA1 (high mobility group AT-hook 1)
- SPP1 (secreted phosphoprotein 1)
- EZR (ezrin)
- MALL (mal, T cell differentiation protein like)
- RPL37A (ribosomal protein L37a)
- SEH1L (SEH1 like nucleoporin)
- EDNRB (endothelin receptor type B)
- GAL (galanin and GMAP prepropeptide)
- EIF4E (eukaryotic translation initiation factor 4E)
- CCND1 (cyclin D1)
- RASA1 (RAS p21 protein activator 1)
- DNAJA3 (DnaJ heat shock protein family (Hsp40) member A3)
- LOX (lysyl oxidase)
- RHOBTB3 (Rho related BTB domain containing 3)
- KLF4 (KLF transcription factor 4)
- PCNA (proliferating cell nuclear antigen)
- TMX1 (thioredoxin related transmembrane protein 1)
- EZH2 (enhancer of zeste 2 polycomb repressive complex 2 subunit)
- WSB2 (WD repeat and SOCS box containing 2)
- CRIM1 (cysteine rich transmembrane BMP regulator 1)
- PMP22 (peripheral myelin protein 22)
- MYC (MYC proto-oncogene, bHLH transcription factor)
- CCNA2 (cyclin A2)
- MYO10 (myosin X)
- COTL1 (coactosin like F-actin binding protein 1)
- ENO1 (enolase 1)
- ERAP2 (endoplasmic reticulum aminopeptidase 2)
- FOSL1 (FOS like 1, AP-1 transcription factor subunit)
- EIF1AX (eukaryotic translation initiation factor 1A X-linked)
- MCM4 (minichromosome maintenance complex component 4)
- DUSP5 (dual specificity phosphatase 5)
- SMC1A (structural maintenance of chromosomes 1A)
- SLC16A3 (solute carrier family 16 member 3)
- PHLDA1 (pleckstrin homology like domain family A member 1)
- SMAGP (small cell adhesion glycoprotein)
- ADRB2 (adrenoceptor beta 2)
- IGFBP1 (insulin like growth factor binding protein 1)
- ANP32E (acidic nuclear phosphoprotein 32 family member E)
- PLAC8 (placenta associated 8)
- SLC1A4 (solute carrier family 1 member 4)
- WDR1 (WD repeat domain 1)
- EIF2S3 (eukaryotic translation initiation factor 2 subunit gamma)
- AXL (AXL receptor tyrosine kinase)
- YWHAE (tyrosine 3-monooxygenase/tryptophan 5-monooxygenase activation protein epsilon)
- AP1S2 (adaptor related protein complex 1 subunit sigma 2)
- SOX9 (SRY-box transcription factor 9)
- SET (SET nuclear proto-oncogene)
- APOBEC3B (apolipoprotein B mRNA editing enzyme catalytic subunit 3B)
- YWHAB (tyrosine 3-monooxygenase/tryptophan 5-monooxygenase activation protein beta)
- F2RL1 (F2R like trypsin receptor 1)
- TM4SF1 (transmembrane 4 L six family member 1)
- DKK1 (dickkopf Wnt signaling pathway inhibitor 1)
- DNMBP (dynamin binding protein)
- MYOF (myoferlin)
- MCL1 (MCL1 apoptosis regulator, BCL2 family member)
- UGCG (UDP-glucose ceramide glucosyltransferase)
- RANBP1 (RAN binding protein 1)
- MELK (maternal embryonic leucine zipper kinase)
- PTX3 (pentraxin 3)
- PAICS (phosphoribosylaminoimidazole carboxylase and phosphoribosylaminoimidazolesuccinocarboxamide synthase)
- PLAU (plasminogen activator, urokinase)
- TNFRSF12A (TNF receptor superfamily member 12A)
- CDC42 (cell division cycle 42)
- LOXL2 (lysyl oxidase like 2)
- MCM3 (minichromosome maintenance complex component 3)
- CALML5 (calmodulin like 5)

Set: LJP006 MDAMB231 24H-AZD-7762-10
